# CPC001 PC3 24H-ikk 16-10.0

Organism: Homo sapiens
Source: Enrichr library LINCS L1000 Chem Pert
Set type: genes differentially expressed after treatment with a drug or compound
Resource: https://clue.io/

Up-regulated or higher (67):
C2CD5 DCTD PHKB DMTN TCP11L1 DYNC1LI2 ADH5 DNAJC6 ALDH3A2 NOTCH1 CDH3 RELB PLCE1 FZD9 JUN TM4SF1 EI24 CCL25 CASKIN2 POLD4 MARS1 SNCA CHAC1 TBC1D9B GHR
APOE DCAF10 DNMT3L ASPN SMAD3 CCNA2 DHRS12 EDA DMRT1 C5 PNP CBX4 IGHM DPT CLN3 CDHR1 CEP76 CAPN1 DTNA ARID4B SMC1A HSPH1 CPD AKR1C2 PRPH
GNAI3 DICER1 ASRGL1 CSF2 DCAF11 AURKB HIGD1B TAF1A DDX52 LOXL1 COTL1 L1CAM HIP1R IFT122 PTGDR FAIM PKP3

Down-regulated or lower (141):
DDX19A, CEP85, AAK1, CNOT4, AMD1, COX6A1, GABRG2, ASB1, ANXA5, GMPR2, ACTR5, H2BC9, CDC14A, SH3BP5, ATP6V0A2, ARMC8, ZC2HC1C, CD86, MAPKAPK5, AP4S1, TOR1A, ARHGDIB, DBN1, ACTB, C2CD2,
GNB3, COX5B, FGF18, UBE3C, CD47, ATP5MJ, PRKACA, FLJ11292, EED, STAT5B, FAM149B1, BTN3A1, DIO2, MYL9, ADGRE3, ARL1, ADAM5, CYP1A1, ANKLE2, GTF2H5, APPBP2, DDR1, ADM, CENPA, ESRRA,
ALAD, DCAKD, DHRS2, GPX7, TIMM17B, WASF3, LSR, TXNL4B, CDH18, LAGE3, CAMSAP1, DEGS1, ARHGAP26, EIF4A1, GNAS, GRIN2C, AKT1, GUCY1A2, GTPBP4, ANKHD1, NRAS, DLX4, ADCY2, H2AC4, GPATCH3,
GMIP, SLC5A6, ATP8B4, CDKN2D, CIAO3, GABPB1, AHCYL2, SACK1E, CCDC88A, FERMT2, CASK, DUSP3, FRAT2, H2BC5, EIF4EBP1, GFI1B, DNPH1, MTERF3, BCAR3, ANO10, ERP44, ALOX12, FXYD3, PTPRC, CES3,
CDKL5, LINC00652, JMJD6, AP1M2, CDC123, GABRA5, CNTLN, ASNS, ATF1, GTF2H4, OPLAH, FOLH1, KHDC4, APP, BDH1, KIFBP, HNRNPH3, HMGCS1, IKBKE, DCTN3, GTF2A1, COA1, AMH, PSME2, EIF4G1,
ADCY1, CTNNA1, H2AC6, CDC16, OXCT1, ALOX12B, ARHGEF40, POU2F2, GRK3, C22orf31, ANXA3, UGDH, GK, DAXX, FGFR2, ATF5
